Organism: Homo sapiens
Source: CM4AI KOLF21J CRISPRi Gene Perturbation Atlas, Harmonizome

Up-regulated genes (172):
AASDHPPT ABCB11 ACTRT1 ADH5 ADRB1 AHCY ALDH6A1 ALYREF ANGPTL5 ANKRD6 ANKRD63 APOF ASAH2 ATP12A ATP13A5 ATP6V0D2 BDKRB1 BEX1 BIN3 C10orf67 C1orf35 C20orf144 CALHM1 CARD16 CATSPERH
CCDC27 CCDC69 CCNA1 CCPG1 CD1C CD22 CD300LF CD52 CD96 CDC42EP1 CDH17 CEP295NL CFAP45 CFAP97D1 CGA CHI3L2 CHL1 CHRDL2 CNTF CORO6 CPA2 CRACD CREB3L3 CSF2RB CSNK2A2IP
CXCR6 CYP26C1 DAPP1 DMRTC1B DNAJC28 DNAJC5B DRD3 DSC3 DTHD1 ECM1 EDDM3A EFNA1 ELFN1 ELSPBP1 ENKD1 ERP29 F7 FAM151B FATE1 FBXO8 FHL2 FOSB FYB1 GALNTL5 GARIN5B
GNAT3 GOLGA8K GPATCH1 GPR142 GPR151 GPR176 GRAMD1B GRK5 HBM HCFC1R1 HIC1 HIPK3 HNF4A HRCT1 HS3ST5 HS3ST6 HSPA6 HSPB8 IBA57 IL23R IL37 ITGA6 KATNA1 KCND3 KCNJ9
KLHL33 KLK15 KLK7 LACTB2 LHX3 LIM2 LRRC63 LRRC72 LRRC74B LST1 LTK LYL1 LYPD6B LYZL6 MAGEA2B MAGEB17 MAJIN MAP3K7CL MARCHF10 MCRS1 MIER1 MORC1 MS4A14 MYH1 MYH13
NLRP3 NPPA NXPE4 OIT3 OR56A3 OTOP2 PAX6 PAX8 PBOV1 PCDHA8 PCDHAC2 PPP1R3A PRR30 PWWP2B RIPK3 RORC RP1 SCN2B SEPTIN14 SLC25A31 SLC27A5 SLC38A1 SLC40A1 SLC45A2 SLC4A1
SMARCC2 SMLR1 SPATA31F1 SPATS1 SPC25 ST3GAL1 SYT15 TAS2R60 TBC1D26 TBX18 TMEM126B TNR TRIM46 TRPM5 TSLIG3B TTLL8 TXLNB UGT1A7 WDR76 ZNF491 ZNF570 ZNF722

Silenced gene: ETNK2
